Organism: Mus musculus
Source: Enrichr library Drug Perturbations from GEO 2014
Set type: genes differentially expressed after treatment with a drug or compound
Resource: http://www.ncbi.nlm.nih.gov/geo/

Up-regulated or higher (206):
Fbn1, C3, LOC100048552, Gsn, Rab14, Chchd2, Col3a1, Gm19579, Hp, Col6a3, Tgm2, H2-Eb1, Ctss, Vps4b, H2-Aa, Hnrnpdl, Aplnr, Tnnt3, C4b, Lpl, Tnni2, Marcks, Prps1, Serpinb6a, Scd1,
Pcolce, Rpl14, H2-D1, Eno3, Tpm1, Eif4g2, Lipa, H2-Ab1, Trdn, Postn, Pvalb, Fabp4, Rpl36al, Lpgat1, Ptger3, Tuba1b, Aqp1, Lgals1, Oxtr, Pde2a, Gda, Rps16-ps2, Pi16, Insig1, Rnps1,
Rpl3, Prdx1, Ppp2r1a, Lum, Psap, Ctsb, Morf4l1-ps1, Atp1a2, Serpine1, Ghr, Rps2, Pabpn1, Arf6, Hnrnpa2b1, Lrg1, Gpnmb, Eef1a1, H3f3b, Npm1, Sh3bgrl, Fn1, Lamp2, Yipf5, Dcn, Rps28,
Ackr3, Scd2, Rpl10, Rtn4, Actg1, Sparc, H2-Ea, Cct4, Tpt1, Lbp, Steap4, Myl1, Mest, Myh9, Rgs5, H2-L, Col4a2, F13a1, Mt2, Lyz2, Igf1, Gm5805, Tpm3, Rpl38, Cat,
Morf4l2, Tmsb4x, Gns, Akr1a1, Prnp, Rps4x, Tnnc2, Ppp1cc, Tmed2, Npc2, Hif1a, Tsc22d1, Tph2, Oxct1, Rpl37a, Calm2, Mylpf, B2m, Iqgap1, Fasn, Serping1, Col6a1, Clic4, Rps15a, Hexa,
H2-K1, Rnf125, Ubd, Pdgfrb, Ltbp3, Col6a2, Oaz1, Arpc2, BC094435, Actb, Lgals3, Retnla, Lhfpl2, Slc38a10, Col4a1, Eef1b2, Eif3f, Sash1, Rbm28, Tpi1, Grina, Rpsa, Reep3, Ddx17, S100a6,
Nedd9, Cstb, Ckm, Col1a2, Atp6ap2, Fstl1, Hnrnpk, Csf1r, Rplp1, Ube2d2a, C1qb, Hmgn1, P4hb, Sf1, Ctnnb1, Rpl31-ps17, Hmgcs1, Rps18, Ran, Rpl7, Myh4, Prss23, Atp2a1, LOC100503721, Txnl1,
Anxa5, Col5a2, Cfl1, Cd74, Timp2, Ly6a, Qdpr, Luc7l2, Gja1, Atp6v0c, Selenop, Mt1, Rps23, Itm2b, Sod2, Col1a1, Lasp1, Actn3, Tma7, Degs1, Grn, Mcl1, Rps20, Ywhaq, Gm5526,
Ubc, Rpl9, Tuba1a, Ccl8, S100a8, Galnt2

Down-regulated or lower (225):
Txnip, Rabac1, Atp5f1b, Mdh1, Cyp2e1, Psmb7, Septin7, Uba52, A130040M12Rik, Myo1c, Tspan12, H3f3a, Pdk4, Hipk3, Ak3, Tmem45b, Ndufa3, Hacd2, Sfrp5, Ivns1abp, Pltp, Cox6a1, Cavin1, Scp2, Etfa,
Rhob, Cav2, Cop1, Vim, RAB1, Aplp2, Ech1, Ndufb4c, Aco2, Ubb-ps, Rpl13a, Ighg, Pparg, Hnrnpab, Ca3, Cryab, Rpl26, Sh3glb1, Lrrc59, Mmd, Retn, Mgst3, Htra3, Btg1, Sod3,
Mdh2, Atp5mf, Prkag1, Atp5pd, Snrk, Aldoa, Amy1, Ndufv1, Cdo1, Dlc1, Tns1, Plagl1, Cycs, Plp2, Rps12-ps24, Syap1, Prxl2a, Ptp4a1, Psmc4, Map1lc3a, Ndufa1, Aoc3, Rpl11, Thbs1, Hmgcs2,
Rpl15, Slc27a1, Eno1b, Srp54c, S100a10, Acadl, Selenow, Ppp2r5a, Hipk2, Ighg1, Mgll, G6pdx, Anxa6, Alb, Ppp1cb, Cox7a2, Nfe2l1, Ndufa7, Cd151, Cavin2, Fabp5, Sorbs1, Sowahc, Hspa8, Wwp1,
Thbs2, Ehd2, Pck1, Gpi1, Cd164, BF730541, Ighm, Arxes2, S100a4, Npr3, Agpat2, Ndufb9, Ormdl3, 5430421B17, Cyb5a, Fbxl5, Arl4a, Slc1a5, Tbca, Cox5b, Psme1, Prelp, Fth1, Enpp2, Gnas,
Mpc1, Slc7a10, Tmem38b, Gm4076, Pink1, G0s2, Fkbp5, Chchd2l2, Ndrg2, Rras, Prdx6, Epn2, Chp1, Tsc22d3, Rpl24, Ghitm, Ces1d, Hpgd, Cd36, Tspo, Cib2, Lipe, Eif1, Tcf25, Eif4g1,
Atp5f1c, Ifi27l2a, Cdr2, Rgcc, Pnpla2, Pik3cd, Gstz1, Ube2d3, Gm6788, Prdx5, Selenok, Tmsb10, Hadh, Hsd11b1, Ndufc2, Dynlt1a, Cyb5r3, Ywhae, Aldh2, Nap1l1, Csde1, Gm13880, Trappc6b, Cox6c, Rps27rt,
Ywhag, Fgfrl1, Ptpn11, Slc25a10, Prkar2b, Rpl36, Pde3b, Ifrd1, Ap3s1, Inmt, Nedd4, Rpl41, Rps10, Glul, Sncg, Reep5, Gstm1, Cyc1, Acadm, Gltp, Dynlrb1, Thrsp, Dbi, Cebpa, Iscu,
Gm8894, Timp4, S100a11, Rhoa, Igfbp4, Atp5po, Cox4i1, Blvra, Abcd2, Jchain, Gm13363, Igkv8-30, Ptms, Gpd1, App, Zfand3, Idh3b, Slpi, Nrp1, Idh3a, Acat1, Nrip1, Ehd3, Gnai1, Sptbn1

Set: niacin mus musculus gpl1261 gds2605 chdir
Study: GDS2605
